# BRD-K87387614_-666_MCF7_24.0_h_10.0_um

Organism: Homo sapiens
Source: Harmonizome dataset LINCS L1000 CMAP Signatures of Differentially Expressed Genes for Small Molecules
Set type: small molecule perturbation
Association: gene-small molecule associations by differential expression of gene following small molecule perturbation
Measurement: gene expression by L1000 assay

Increased expression (54):
1060P11.3, ADM, ALDOC, ARMCX2, ASNS, CD163, CD24, CDKN1A, CHI3L1, CHRDL1, CYP1B1, DDIT4, EFEMP1, FCGBP, FEZ1, FN1, FOLR1, GLRX, HMOX1, IER3, IFITM1, IGFBP6, KRT19, LGALS1, MLLT11,
MT1F, MT1X, MVP, NES, NPTX2, NRCAM, NUPR1, OSBPL10, PAM, PCK2, PERP, PIR, PLEKHB1, PRAF2, PYCARD, RTN2, S100A8, SAT1, SCGB2A1, SELENBP1, SLC7A7, SYT1, TMSB15A, TNNT1, TSKU,
UBE2L6, UCHL1, VSIG4, WLS

Decreased expression (15):
- BOP1 (BOP1 ribosomal biogenesis factor)
- CCNE2 (cyclin E2)
- CDC25A (cell division cycle 25A)
- CXCL13 (C-X-C motif chemokine ligand 13)
- DBF4 (DBF4-CDC7 kinase regulatory subunit)
- DPH2 (diphthamide biosynthesis 2)
- LIG1 (DNA ligase 1)
- MRPS2 (mitochondrial ribosomal protein S2)
- MSMB (microseminoprotein beta)
- PAEP (progestagen associated endometrial protein)
- PPIF (peptidylprolyl isomerase F)
- PRPF4 (pre-mRNA splicing tri-snRNP complex factor PRPF4)
- PURA (purine rich element binding protein A)
- RRP12 (ribosomal RNA processing 12 homolog)
- WT1 (WT1 transcription factor)
